# OA-10-AB96_1uM

Organism: Homo sapiens
Source: Harmonizome dataset NIBR DRUG-seq U2OS MoA Box Gene Expression Profiles
Set type: drug perturbation
Association: gene-drug perturbation associations by differential expression of gene following drug perturbation
Measurement: gene expression by RNA-seq

Dose=1uM, (2S)-4-methyl-2-[[4-phenyl-2-(sulfanylmethyl)butanoyl]amino]pentanamide, Collagenase Inhibitors targeting MMP11, MMP14, MMP15, MMP16, MMP17, MMP19, MMP23A, MMP20, MMP27, MMP28, MMP21 (Novartis, 146680956)

Increased expression (3):
LSM7 NEFH RPS18

Decreased expression (1):
EHD1

Link: https://pubchem.ncbi.nlm.nih.gov/compound/146680956
